Organism: Rattus norvegicus
Source: Enrichr library DrugMatrix
Set type: genes differentially expressed in rat or human cells and tissues after a compound
Resource: https://ntp.niehs.nih.gov/drugmatrix/

Up-regulated or higher (287):
Acad8, Acox1, Acsl4, Adgre5, Adtrp, Auh, Agt, Akr1c14, Akr1d1, Akr7a3, Alb, Anapc2, Anp32e, Apoa1, Apoe, Apoo, Armc10, Arrdc2, Asic3, Atp5f1a, Atp5mc3, Atp5pb, Atp6ap2, Aurkc, Avpr1a,
Babam2, Bpnt1, Bri3, Btf3, Bzw1, C18h18orf32, C1qbp, C7h8orf82, Calm2, Calm3, Capn15, Cbs, Ccng1, Cdc42, Cdc50a, Cdo1, Churc1, Cisd1, Cited4, Cmpk1, Cnn3, Cops4, Cox7b, Cth, Cycs,
Cyp2c6, Dapk1, Dctpp1, Ddx24, Depp1, Dio1, Dlc1, Dynll1, Eef1b2, Eef1e1, Eef2, Ei24, Eif2s1, Eif2s2, Eif4a1, Eif4e, Eif4ebp1, Emc3, Enc1, Ephx1, Ephx2, Faap24, Fahd2a, Fam98a, Fem1b,
Fkbp1a, Fth1, G3bp2, Gars1, Gbe1, Gc, Gdi2, Ghdc, Glod5, Gnai3, Gnpnat1, Gspt1, Guk1, Hao2, Havcr1, Hbs1l, Herpud1, Hfe, Hmga2, Hmgn1, Hmgn3, Hnrnpk, Hnrnpm, Hprt1, Hsd17b2,
Hspa8, Hspb8, Hspe1, Iars1, Ibsp, Ilk, Immt, Inmt, Insig2, Ipo7, Isyna1, Itih3, Itpa, Jagn1, Katnbl1, Kcna2, Klkb1, Kmt2b, Lage3, Ldlr, Leng9, Lgals8, Lmcd1, LOC685548, Mal2,
Mat2b, Mbl1, Mgmt, Mgst1, Mogs, Mphosph8, Mrfap1, Mrpl17, Mrpl28, Mrpl42, Mrps12, Mrps23, Mrps30, Mrps35, Mrps5, Mrps7, Mtarc2, Mtch2, Mtus1, Naxd, Ncl-ps1, Ncln, Ndufa3, Ndufb5, Ndufb7,
Nedd4, Nedd8, Nek6, Net1, Nfe2l2, Nifk, Nit2, Nlgn2, Nme2, Nnt, Npm1, Nptxr, Nqo1, Nr0b2, Nsun2, Nudt4, Orm1, Osbpl9, Pabir1, Pacc1, Park7, Pawr, Pcbp1, Pck1, Pdia3,
Perp, Pfkfb1, Pgam1, Pgap6, Phb2, Pip5k1c, Pitrm1, Pkdcc, Pld2, Pnpla2, Pon1, Ppa1, Prps1, Psat1, Psma6, Psmb7, Ptcd3, Ptgr1, Ptpn7, R3hdm2, Rab5if, Rack1, Rai14, Ran, Ranbp1,
Rbbp7, Rbis, Rbm25l1, Rbm8a, Reep6, RGD1561181, RGD1563521, Rheb, Rpl10a, Rpl23, Rpl32, Rpl39, Rps10, Rps11, Rps17, Rps19, Rps20, Rps3a, Rps5, Rps6, Rps8, Rpsa, Rrp7a, Rsl1d1, S100g,
Saal1, Sars1, Sec11a, Sec31a, Selenof, Selenoh, Selenow, Serpina3n, Sh2b1, Shmt2, Slc37a4, Slc38a2, Slc3a2, Slc40a1, Slc5a1, Slc7a12, Smad5, Snrpel1, Snw1, Sorbs2, Spcs3, Spon2, Srm, Sstr2, Stmn1,
Sult1b1, SULT1C1, Sult1e1, Swi5, Tacr1, Tbca, Tcp1, Tctn3, Tfam, Thada, Timm13, Timm23, Timm8a1, Tln2, Tmed2, Tmed7, Tmem147, Tnfrsf11b, Tnfrsf9, Trap1, Trnt1, Tsku, Tuba1b, Tubb4b, Uba2,
Ube2b, Ubqln1, Ufl1, Ugdh, Ugp2, Uqcrc2, Usp5, Vdac2, Vdac3, Vps51, Xylb, Yars1

Down-regulated or lower (313):
LOC100125365 Dynll2 Optn Fcna Hp Serpina3c Psmb4 Prkd3 Echdc1 Smim14 Wbp1l Nfib Cmbl Ca5a Aldh6a1 Gls2 Ctss Tst Zfp36l1 Son Ctsc Vtn Serpina3m Isca2 Ppdpf
Tars1 Pts Azgp1 Fasn Tmem176a Cyp2e1 Ftcd Scarb1 Map2k5 Pbld1 Pah Icam1 Cp Cyb5a Rpl6 Gck Hrg Nr1h3 Pgrmc2 Slc38a3 Slc25a25 Pdia5 Pmvk Bach1 Mgat4b
Rnaset2 Psme1 Cisd3 Tsc22d1 Selenop Psmb9 Proc Fgb Tprg1l F10 LOC302085 Dnase1l3 Aif1 Hsd17b10 Nrep Kmo Slco1a1 Serping1 Ehhadh C1qb Rdh11 Egfr Apcs Cxxc5 Acat1
Acp2 Ddc Pxmp2 Serp1 Secisbp2l Acly Serpina11 Slc22a1 Bckdhb Psmc2 Copz1 Dcxr Papss2 Slc6a13 Ccl6 Comt Slc22a7 Adipor2 Lhpp Stt3b C3 Tmem150a Cpq Ebp Osgin1
Ip6k1 H1f0 Acsl1 RT1-DMb Rarres2 C1s Ldhal1 Cib2 Prph S100a16 Slco2b1 Hoga1 UGT1A6 C4bpb RGD1565889 Cxcl12 Cfi Mvd Anapc11 Cyp2c11 Abcb11 HSD3B Gstt3 Tmem205 Os9
Col18a1 Mvk Prdx1 Sod1 Cavin3 Psmb3 Sumo3 Acsl3 Glul Gckr Gucy1b2 Oaf Fads1 C2 Cd302 Alad Apoc1 Lrp1 G6pc1 Rnase4 Ndufs7 LOC120101643 Asgr1 Dnajc3 Gnmt
Pemt Insyn1 Grhpr Cpt1a RGD1565157 Cope Cyp1a2 Abcc6 Srd5a1 Dgat2 Pnrc1 Plg Gjb1 Gsta2 Tmem14c Masp2 Serpind1 Rpl10 Ldhd Sar1b Tyrobp C4bpa Abi1 C5l1 Rcbtb2
Upb1 Id3 G0s2 Tmem97 Retsat Hspa5 Fads2 Sts Nr1i2 Cyp2c22 Ethe1 Adora3 Hacl1 Hadh Stac3 Ctsf Gamt RGD1564906 Slc10a1 Cdh17 Cpb2 Rcl1 Plpp3 Mrpl15 Baat
Sigmar1 Canx Tmbim6 Idi1 Etfb Abhd14b Sert1 Atp5mc1 Ldha Alcam Cideb Csad Csrp1 Cyp3a18 Rab17 Itm2c Tmem53 Smpd1 Khk Gda Lamtor1 Enpp3 Rida Cpn1 Anpep
Aldh3a2 Cyp4f6 Dhrs3 Stmp1 Psme2 Sc5d Lman1 Fabp1 Lipc Sult1a1 Tpt1 Cyp7a1 Decr1 Ca3 Ninj1 Cd74 Mtarc1 Vkorc1 Carhsp1 Adh1c Nt5e Acaa2 Prodh2 Rpl12 Cldn3
Msmo1 Cela1 Sdc2 Fbp1 A2m Wbp2 Rnls Igfbp3 Serpina10 C1qc Pigr Tspan31 Mlycd Apoa5 Slc25a30 C1qa Msrb1 Nsdhl Slc27a2 Acadl Psmc4 Lss Eci3 Slc19a2 Mcee
Apoa2 Creg1 Yipf1 Mpnd Cyp2a2 Acss2 RT1-Da Prodh1 Acaa1b Ang Lamp2 C9 Pttg1ip Pecr Urah Lcat Mat1a Psma4 Hsd17b6 Napa Macrod1 Pdia4 Ube2l6 Crem Fabp7
Stat2 Acox2 Txn1 Cyp3a23-3a1 Fdft1 Tmem254 C13h1orf115 Nr1h4 Ece1 Fetub Larp7 Spp2 Slc7a9

Gene list: Ethinylestradiol-10 mg/kg in Corn Oil-Rat-Liver-1d
